Niclosamide (olamine)_SNU-423
Homo sapiens, Harmonizome dataset Tahoe Therapeutics Tahoe 100M Perturbation Atlas

Niclosamide (olamine) perturbation in SNU-423 cell line (Tahoe Therapeutics)

Set type: drug perturbation
Association: gene-drug perturbation associations by differential expression of gene following drug perturbation
Measurement: gene expression by RNA-seq

Increased expression (100):
SOD2, MYH9, TRIO, CADM1, EEF2, NAV2, KCNMA1, SPAG9, UGCG, HSP90AB1, SPTBN1, FN1, GOLGA4, MYOF, UBA6, FMNL2, ZMIZ1, OGA, TSC22D2, PABPC1, RB1CC1, ZNF292, HSPA9, SFTPA2, SNX9,
FNDC3B, MXI1, NDRG1, HELZ, ELL2, AFF4, ERO1A, FNIP1, FHIP1A, ATP13A3, WDFY1, FLNA, OPTN, GARS1, RBPJ, NEDD4L, IGFN1, JMJD1C, NAMPT, WTAP, SMG1, NT5C2, P4HA1, TRPM7, USP9X,
IARS1, ADM, IGF2R, HIVEP2, MAP3K2, NPEPPS, SQSTM1, CD109, HUWE1, KMT2E, LCORL, PTPRJ, AFF3, KDM3A, SPARC, RBM39, ESYT2, EPB41L2, CCBE1, UBE2H, RND3, LRRFIP1, STAG2, FOXO3, KIF13A,
EPS8, PTBP3, SLC39A11, HOOK2, EEF1A1, NPM1, PDE10A, PPARD, QKI, WDR45B, RAB7A, ERBIN, HSPD1, PLIN2, ANKRD11, RHOBTB3, ASAP1, CYLD, RYBP, CEP250, SETD5, PAWR, CCNL1, MATR3, PHIP

Decreased expression (100):
GLIS3, BICC1, VCL, GAPDH, VIM, TMSB10, HLA-B, DCBLD2, IQCJ-SCHIP1, EXT1, FTH1, FRMD4A, MT2A, HMGA2, KYNU, IFI6, IFIT3, RPS12, PAPPA, RPLP2, AKAP12, ZBTB20, TFPI, ZMYND8, RIGI,
RPL37A, IFITM3, RPS3, SMAD3, NABP1, PALLD, RPL36A, HLA-A, ITGA2, EHBP1, SERPINE1, THBS1, FAM20C, VCAN, NHS, ZBTB38, TPT1, PHLDB2, RPLP1, IGFBP7, IMMP2L, OSMR, RPS8, ANKS1B, RPL36,
PITPNC1, MAGI2, TANC2, IGFBP3, B2M, EDIL3, IFITM1, NT5E, IFIT2, RAI14, RPL12, GPC6, SOX5, FTL, PMP22, RPS19, HDAC8, TGFBI, TPM1, CALR, RPL19, RPL28, MAML2, ZSWIM6, RPS17,
RPS29, TRIM55, ISG15, RNF213, S100A9, VMP1, RPS27A, TGM2, RPL9, ITGA3, GOPC, RPL13A, DCBLD1, HLA-E, STK17A, RPL32, RPL35, RPS23, MX2, RPL26, DPYD, PRKN, PTPRK, PLOD2, SAMD3
